Organism: Homo sapiens
Source: Enrichr library LINCS L1000 Chem Pert
Set type: genes differentially expressed after treatment with a drug or compound
Resource: https://clue.io/

Up-regulated or higher (35):
- CD93 (CD93 molecule)
- ERLIN1 (ER lipid raft associated 1)
- ATP2B2 (ATPase plasma membrane Ca2+ transporting 2)
- TIPARP (TCDD inducible poly(ADP-ribose) polymerase)
- GMFB (glia maturation factor beta)
- ASH1L (ASH1 like histone lysine methyltransferase)
- ASGR2 (asialoglycoprotein receptor 2)
- APBB2 (amyloid beta precursor protein binding family B member 2)
- EPS8L1 (EPS8 signaling adaptor L1)
- AMZ2 (archaelysin family metallopeptidase 2)
- TBC1D1 (TBC1 domain family member 1)
- KLHL9 (kelch like family member 9)
- DHRS7 (dehydrogenase/reductase 7)
- HMBS (hydroxymethylbilane synthase)
- CDC40 (cell division cycle 40)
- CDV3 (CDV3 homolog)
- IL17RC (interleukin 17 receptor C)
- NFATC3 (nuclear factor of activated T cells 3)
- NIT1 (nitrilase 1)
- IGHM (immunoglobulin heavy constant mu)
- KIAA0319L (KIAA0319 like)
- ITSN1 (intersectin 1)
- IFNA2 (interferon alpha 2)
- ABCA1 (ATP binding cassette subfamily A member 1)
- CD320 (CD320 molecule)
- FRMPD4 (FERM and PDZ domain containing 4)
- ARID4B (AT-rich interaction domain 4B)
- ECPAS (Ecm29 proteasome adaptor and scaffold)
- BMP7 (bone morphogenetic protein 7)
- ABCC3 (ATP binding cassette subfamily C member 3)
- ETAA1 (ETAA1 activator of ATR kinase)
- LRTM1 (leucine rich repeat transmembrane protein 1)
- KLK8 (kallikrein related peptidase 8)
- ADRA1A (adrenoceptor alpha 1A)
- TADA3 (transcriptional adaptor 3)

Down-regulated or lower (69):
- HAT1 (histone acetyltransferase 1)
- BBIP1 (BBSome interacting protein 1)
- GNB5 (G protein subunit beta 5)
- AUP1 (AUP1 lipid droplet regulating VLDL assembly factor)
- ATF7IP (activating transcription factor 7 interacting protein)
- CD6 (CD6 molecule)
- CTBP2 (C-terminal binding protein 2)
- ATP9B (ATPase phospholipid transporting 9B)
- C6 (complement C6)
- ARHGEF6 (Rac/Cdc42 guanine nucleotide exchange factor 6)
- METRN (meteorin, glial cell differentiation regulator)
- PGM1 (phosphoglucomutase 1)
- AGK (acylglycerol kinase)
- CAPN1 (calpain 1)
- KDR (kinase insert domain receptor)
- DRAM1 (DNA damage regulated autophagy modulator 1)
- CASKIN2 (CASK interacting protein 2)
- RHO (rhodopsin)
- IGSF3 (immunoglobulin superfamily member 3)
- HEG1 (heart development protein with EGF like domains 1)
- WASHC3 (WASH complex subunit 3)
- BEX4 (brain expressed X-linked 4)
- CLN5 (CLN5 lysosomal BMP synthase)
- FZD1 (frizzled class receptor 1)
- ARHGAP33 (Rho GTPase activating protein 33)
- ANXA2P1 (annexin A2 pseudogene 1)
- ANK2 (ankyrin 2)
- DNAAF2 (dynein axonemal assembly factor 2)
- CFLAR (CASP8 and FADD like apoptosis regulator)
- ZNF821 (zinc finger protein 821)
- CAV2 (caveolin 2)
- SKP1 (S-phase kinase associated protein 1)
- DGAT1 (diacylglycerol O-acyltransferase 1)
- BCAR3 (BCAR3 adaptor protein, NSP family member)
- GNA15 (G protein subunit alpha 15)
- CNKSR1 (connector enhancer of kinase suppressor of Ras 1)
- GLRX (glutaredoxin)
- AK2 (adenylate kinase 2)
- EXO5 (exonuclease 5)
- ZNF83 (zinc finger protein 83)
- ZNF132 (zinc finger protein 132)
- AP3S2 (adaptor related protein complex 3 subunit sigma 2)
- CLCNKB (chloride voltage-gated channel Kb)
- DTX2 (deltex E3 ubiquitin ligase 2)
- ALDH4A1 (aldehyde dehydrogenase 4 family member A1)
- LYRM1 (LYR motif containing 1)
- BCL7A (BAF chromatin remodeling complex subunit BCL7A)
- AGXT (alanine--glyoxylate aminotransferase)
- CAPRIN1 (cell cycle associated protein 1)
- ZNF148 (zinc finger protein 148)
- ATP9A (ATPase phospholipid transporting 9A)
- ZNF862 (zinc finger protein 862)
- C1orf54 (chromosome 1 open reading frame 54)
- CCL4 (C-C motif chemokine ligand 4)
- IGFBP1 (insulin like growth factor binding protein 1)
- CACNA1I (calcium voltage-gated channel subunit alpha1 I)
- CERS4 (ceramide synthase 4)
- DHRS2 (dehydrogenase/reductase 2)
- NALF2 (NALCN channel auxiliary factor 2)
- AKR1C1 (aldo-keto reductase family 1 member C1)
- DNAL4 (dynein axonemal light chain 4)
- AFF1 (ALF transcription elongation factor 1)
- ADAMTS9 (ADAM metallopeptidase with thrombospondin type 1 motif 9)
- GTF2F1 (general transcription factor IIF subunit 1)
- SMG7-AS1 (SMG7 antisense RNA 1)
- PHKB (phosphorylase kinase regulatory subunit beta)
- APOE (apolipoprotein E)
- CD7 (CD7 molecule)
- RPP38 (ribonuclease P/MRP subunit p38)

Gene list: CPC004 HCC515 6H-phenolphthalein-10.0
